Cell-essential genes in SiMa
Homo sapiens, BioGRID ORCS

To identify gene hits at an FDR < 0.05, ORCS estimated FDRs for the CERES Avana dataset using customized gold-standard positive and negative sets of genes. The custom positive set included genes essential in at least 90% of cell lines in both the CERES Avana dataset (PMID:29083409) and the 10 lines included in Bertomeu et al. (PMID:29038160). The custom negative set included genes essential in zero cell lines from one of the two datasets and in <=10% of the other dataset.

Cells: SiMa (Adrenal Gland Neuroblastoma)
Setup: Timecourse, 21 Days
Phenotype: cell proliferation
Library: Avana (CRISPRn, knockout, Cas9)
Format: Pool, negative selection
Genes scored: 17670
Analysis: CERES
Hit criterion: Score.2 (FDR) < 0.05
Study: Meyers RM (2017), PMID 29083409

Hits (1927):
WEE1, YRDC, AIRIM, POLR2L, PSMB3, SNRPD1, RAN, PRPF19, YARS1, PSMA1, CDCA8, PSMD14, CCT3, SARS1, COPB1, PHF5A, PSMA6, RPL37, CHAF1B, PSMB6, RRM2, PSMA3, POLR1C, DYNLRB1, SFPQ,
RPL11, SNRNP200, XPO1, EIF2S1, KPNB1, POLR3A, SS18L2, RPL12, GINS2, TBC1D3C, RPS20, RACK1, RPL23, UTP4, PSMB5, SNRPF, RUVBL1, RBM22, SF3A1, PDRG1, BUB3, RPS11, UTP15, NIP7, WDR43,
XAB2, ANKLE2, SF3A2, DHX37, DPAGT1, PSMA5, CDC123, ARL2, RPS29, PSMD7, PCNA, SYS1, FARSB, RCC1, ZPR1, INTS11, DBR1, TRMT112, ATP6V1F, TSR1, TRAPPC3, GINS1, SF1, MASTL, LSM2,
CLNS1A, RPL18, ZMAT2, TARS1, KIF11, TXNL4A, ETF1, PAFAH1B1, CDK7, PSMA2, NEDD1, PRPF8, NCAPG, POLR2J, DDB1, VCP, CPSF4, SMU1, CCT4, MTBP, RPS6, SF3B4, RRM1, SRSF2, SOD1,
RPS16, LYRM4, AURKB, LTO1, NEDD8, PELP1, RPP21, WDR18, POLR2E, HNRNPH1, DDX55, DDX56, EIF3A, DTYMK, POLR2A, SNRPD2, MAK16, LUC7L3, RUVBL2, RFC3, MED11, OSGEP, ESPL1, POLD3, GUK1,
PFDN2, WDR82, RPL7, SUPT6H, PUF60, SPC24, HEATR1, CARS1, TIMM10, RPL10A, U2AF1, CHEK1, SDE2, COPA, RPL4, DDX49, POLR2B, NMD3, CKAP5, RPL27A, RPLP2, POLR1A, CIAO3, CHD4, RNGTT,
CDK1, POP5, BUD31, PPWD1, CDC16, AARS1, TRAPPC1, KARS1, RPP40, NCAPD3, MAD2L2, ALG11, TBC1D3H, RPS13, ORC6, MTOR, RPL24, EIF3B, MCM5, MIS18A, VPS25, NUP43, MED30, RRP12, PLK1,
SAE1, GPN2, NCBP2, TUT1, THAP1, RPL9, DHDDS, SBDS, CCND1, DHX33, CDC45, SMC2, METTL16, POLR2I, DTL, POLR3K, PSMG4, ISCU, RPA1, DONSON, NOC4L, RBM14, TINF2, TRNT1, NELFB,
RFC2, TCP1, ATP6V0C, SNRPA1, EIF3E, TOP2A, PSMD6, PRPF31, EEF2, MRTO4, DCLRE1B, DDX54, EXOSC8, TRIAP1, PPP2R1A, MTREX, RPLP0, PRELID1, NDC80, RPL19, NARS1, COPB2, PDCD2, BIRC5, UBL5,
MMS22L, RPL14, PSMC3, CPSF1, RPS3, CWC22, NOP2, RABGGTB, PSMD13, WDR74, MCM4, CDC23, HNRNPK, TAF6, CDC27, FAU, POLR3H, SSU72, LRR1, HSPA9, NOL9, ALDOA, FBL, SNRPE, NOL10,
YJU2, EIF3M, CDC7, SF3B5, NUDT21, SEPHS2, GGPS1, PWP2, ECD, RPS9, VARS1, ATP6V1B2, UBTF, RPS25, SRSF7, SSRP1, URB1, SRP54, NAA50, POLE2, RAE1, MICOS10, SLU7, ERH, SF3B3,
EIF1AD, ECT2, MCM7, RPL27, ATP2A2, POLR2D, CENPW, PSMA4, RPS15A, CENPN, DNAJC9, DDX10, DUT, AFG2B, RPL8, EIF3I, CHMP2A, DHX15, LONP1, SRSF3, SNRPB, MVK, XRCC6, NAT10, RPL5,
SUPT5H, WDR55, PSMB2, CENATAC, PSMD4, SEC13, RBM8A, SNW1, NUF2, TUBGCP2, TUBB, WDR75, SRBD1, PCF11, CHMP6, CDC5L, SNRNP35, U2AF2, PMPCA, MED8, SNU13, POLR3B, RPL3, RPS24, NUP133,
GEMIN5, RABGGTA, SPOUT1, NHLRC2, ROMO1, RPA3, NFS1, DNAJC17, ATP6V0B, POLE, MRPL21, TPX2, TTC27, PSMD2, SNRNP70, RBM25, BRF2, WARS1, ELOB, CDIPT, EIF3CL, PRPF38B, PSMA7, TOMM22, WDR12,
NUP93, NIFK, YARS2, CDC20, HAUS5, RAD21, ELP5, PRPF38A, CAPZB, IMP4, ANAPC2, CDAN1, PPP4C, CTCF, RPAIN, EIF4G2, NCAPD2, MARS1, TIMELESS, MCM2, EIF3G, SNRNP25, HYOU1, ANAPC11, TRRAP,
CHMP4B, EXOSC10, RSL1D1, SF3B2, PPP2CA, POLR2C, LSM8, MARS2, BCLAF1, CDK9, ILF2, FOXD4, EIF3D, PRIM1, NACA, PAK1IP1, ARCN1, HAUS1, EIF2B3, TANGO6, BUB1B, PABPC1, PRC1, INTS9, PSMB4,
RAD9A, RSL24D1, BUD23, SLC39A7, SRRM1, ZBTB11, INTS3, PSMD3, NOP56, COPS6, PRMT1, EIF5, DYNC1I2, RNPC3, PPA1, GRB2, POLD1, XRN2, RPS19, LSM6, DYNC1H1, AK6, RBBP5, TMA16, NCBP1,
NVL, CHERP, NDUFS5, SYF2, PSMC6, EIF4A1, CLP1, ILF3, RPL31, CNIH4, RMP64, WDR77, CTNNBL1, CFAP298, SNRPG, EXOSC2, CSTF3, MRPL33, TOP3A, RPS27A, PGD, DDOST, ELP3, UBE2M, NOC3L,
MMS19, DAD1, CLTC, TBCA, NUP85, BORA, GRWD1, SRP14, DDX41, PRPF6, TRAIP, DARS1, IARS2, HARS1, GTF2B, SMC3, WBP11, RPS17, USP36, RPE, CHAF1A, ISY1, CHCHD4, TUBG1, PRMT5,
GNL2, TPI1, PSMD11, GEMIN6, RBM39, PRELID3B, SNAPC1, QARS1, CIAO1, TXN, SF3B1, PKMYT1, NOP10, DPH3, CDT1, EPRS1, DCTN5, TBL3, RPL32, TRAPPC4, GAPDH, IARS1, PDAP1, ANAPC4, SBNO1,
SF3A3, CSTF1, HSPE1, DDX47, ZNHIT2, SMG6, AP2M1, INTS5, CRCP, RPS8, PKM, POLR2K, UTP20, CDK11A, CTPS1, NUP98, ATP6V1A, CIAO2B, ELP6, DHX8, UBA2, PMF1, SNRPC, RPS28, LETM1,
TBCB, PCBP2, HNRNPU, TTC4, GSPT1, INCENP, PCBP1, PAM16, MRPL49, CENPK, EMC3, CINP, RPS14, USP5, EIF3H, AP2S1, SNAPC5, SEC61A1, WDR5, PPP1R8, IPO11, ELL, PSMC2, GPN1, TXNRD1,
TOMM40, CPSF3, PDCD11, UBE2I, VPS18, RPL7A, GINS4, GET1, DCTN6, TRAPPC11, TONSL, EXOSC6, TTI1, RPL17, EXOSC4, RBBP4, VHL, NFYC, INTS4, AURKA, TAMM41, NOP58, GTF2E1, RPL18A, SAP18,
CDC73, SNIP1, MED17, DMAP1, CNOT3, WDR1, RPL36, RPAP1, EP300, RRS1, U2SURP, NUP205, HDAC3, RFC5, IMP3, UQCRH, FNTB, VPS41, GET3, MRPL43, AHCY, VPS51, ZNF830, ALG2, CYCS,
TTF2, METAP1, PLK4, TICRR, TFRC, SPRTN, LSM7, UFD1, TARS2, CCT2, NAE1, DHPS, ARIH1, BRIX1, HIRA, CSNK2B, BRD4, COPS3, YKT6, KIF23, NCAPG2, RPL23A, PMPCB, GTF2A2, CDC6,
BYSL, EMC1, UPF2, RPS23, RACGAP1, GPN3, SYMPK, BARD1, SENP6, CSE1L, SINHCAF, TNPO3, NLE1, SEH1L, CPSF2, SON, THOC7, CRNKL1, NOP16, POLA2, GTF3A, SMN2, CCNA2, TAF8, NUS1,
CCNH, TAF1C, RBM28, EBNA1BP2, CYC1, TPT1, TARDBP, TOP1, JAZF1, CACTIN, GARS1, NOB1, CDC42, UBA3, RPS18, FIP1L1, TMED7, MCM6, ACTR2, MRPL57, NXF1, SAP30BP, RPS3A, MRPS23, POLR3F,
INTS1, RPL35, PFDN6, RBM17, PNPT1, FEN1, NDOR1, GTPBP4, IK, XRCC3, RBBP8, NUDC, EIF6, NSF, LSM3, OIP5, MIS18BP1, NOL6, TERF2, H3C15, POLR1H, METAP2, TAF5, NOP14, SUPV3L1,
HMGCS1, RPP30, ATL2, PTPA, NCAPH2, MRPL4, WDR7, RARS2, CEP131, IPO13, UQCRC2, ESF1, CTDP1, CDC37, SMC4, PPAN, XRCC2, RPS12, NOTCH2NLA, FBXO5, GINS3, XPO5, BANF1, EIF2B2, PIK3C3,
FCF1, DENR, SHQ1, COPG1, H2BC11, OSTC, RBM19, EIF4B, SEC61G, NRBP1, CENPA, MDN1, BMS1, MFN2, COX7C, PRPF40A, ALG14, SNAPC2, GMPS, PSMC5, CHMP3, MTPAP, NUTF2, RPS15, PES1,
ZNF492, RNPS1, KIF14, KRR1, PHF12, EFTUD2, VMA12, COG3, WDHD1, POLR1B, PPIE, MDM2, THG1L, VPS13D, SPC25, ZNF207, NRF1, ELAC2, IPO7, PHB2, CUL2, YBX1, RPLP1, POLR1E, RBBP6,
SNRNP27, RPL26, GNB1L, RPA2, AQR, MCM3AP, RTTN, EFL1, AFG3L2, POLR1F, HINFP, MNAT1, HAUS4, GRPEL1, ST20-MTHFS, WDR3, KRABD5, DDX42, PGS1, SOD2, TBCD, ABCE1, ZMAT5, MIS12, EIF4G1,
MED26, AHCTF1, CENPT, AAMP, RPF2, NUP160, VIRMA, METTL14, MRPL39, NBAS, VMA22, ANKRD20A2P, POT1, KRI1, ATP5F1D, POLR2F, PCID2, CIAPIN1, MYBL2, SLC7A6OS, POP1, ACTR8, MICOS13, ERCC2, ATP5F1E,
MRPL15, CEP43, SACM1L, NHP2, INTS6, ATF4, LSM4, MAU2, FOXA2, SDHB, YY1, NMT1, EMC7, SNRNP40, CHCHD1, OR4F4, EP400, NRDE2, FDPS, SNRPD3, VRK1, RIOK2, SRSF11, SARS2, EIF4A3,
EEF1A1, DIS3, MRPL10, OTOP1, PABPN1, ALG1, ZCRB1, HSPD1, ADSL, NAA15, EWSR1, CHORDC1, RAD51, PLRG1, FDXR, MVD, H2BC14, AGAP6, HSPA5, ACTR6, MED18, PPIL4, CUL1, PPIL1, MSTO1,
NPLOC4, DDX24, CLSPN, COPS5, URI1, TUBE1, NUP88, XRCC5, TOPBP1, KANSL3, KIN, RNMT, TEDC1, EIF4E, SMG5, MRPS11, TUBGCP5, CMPK1, TMEM258, ORC5, ARMC7, USP17L5, CMTR1, PRPF4, PSMD1,
RIOK1, STX5, EIF2B4, H2BC13, ZNF559, NSMCE1, TRAPPC5, SRFBP1, PPP1R10, ELP1, FMC1-LUC7L2, MAD2L1, HJURP, ACIN1, COX17, SPCS2, COPZ1, C19orf53, PGAM1, IFITM3, TYMS, CCAR1, POTEG, RRP1, LDB1,
MRPL20, MRPL38, ZBTB17, PHB1, SMARCB1, MCMBP, CCNL1, RMI1, NOP9, TERF1, NSA2, KIF18A, FARS2, H2BC6, VPS33A, XRN1, RTCB, NDUFA8, UBE2D3, TIMM13, RAD51D, RPP14, RPL15, RPN1, NUP214,
PRORP, TOMM20, DCTN2, MRPS14, URM1, EARS2, SIN3A, HAUS6, SETD1A, DSN1, CHTF8, NDUFA11, VPS54, EXOSC5, HMGN2, CDC40, TSG101, RTF2, CENPH, FAM86B1, MRPL45, RABIF, RFT1, CENPP, ARFRP1,
KTI12, EIF3F, CCNK, SLC2A1, WDR25, NDUFS8, PPP6C, POP4, HNRNPC, CRKL, POLR2G, GTF2H4, NFYB, GFER, CFAP20, GTSE1, GTF3C6, TUBGCP3, SRSF1, RPS2, BRF1, CCDC174, UTP3, AARS2, SMG1,
ATP5ME, EXOC3, SNAPC3, DDX23, LINC02875, UPF1, TIMM9, RPL13, MRPL36, PRRC2A, PI4KA, MRPL35, RRP15, C1D, DNM1L, MOCS3, ATP5F1B, MRPL41, MRPS21, PSMC1, SART1, RBM4, MRPS6, ZC3H18, COPS8,
SRRM2, QRSL1, UTP11, RPL34, AQP7, LSM11, IRS2, PTCD3, TRAPPC8, PAF1, HARS2, PSMG3, TUBGCP4, UROD, PSMG2, SGF29, TACC3, TAF7, BOP1, SART3, RBMXL1, DDX51, COASY, NCAPH, FURIN,
CYP2A13, TIPIN, ZBTB35, HNRNPL, STRAP, MEPCE, NOL12, SRP72, GTF2H2C, MYBBP1A, MED22, C9orf78, YEATS4, POLR3C, EXOSC7, EIF5A, MFAP1, PRPF3, POLR2H, ADAT2, ELP2, IFITM2, GGTLC2, LARS2, TBCC,
SDHD, TAF10, ATP6V1E1, MAT2A, KRTAP4-2, PSMD8, SPDYE1, POLD2, SF3B6, MRPL53, RGPD6, INS, MRPL2, PSPC1, ANAPC1, PWP1, CTU2, MRE11, EEF1G, DNAJA3, PAXBP1, MRPL18, TTK, TAF2, MED4,
NDUFAB1, ZNF574, SASS6, SRP68, NDUFB10, ATXN7L3, MRPL55, PSMG1, RPL6, RAD17, NDUFS1, TSPYL5, GMPPB, DOHH, H2AX, MRPL12, HAUS3, FAM25G, DNAAF10, SEM1, VPS28, ATP6V1G1, RPAP2, NDUFB8, SDHC,
TPR, LARS1, LSG1, TIMCC, NELFA, COQ4, TKT, COA7, UBE2L3, LCMT1, HSPA14, TMED2, CEBPZ, ISL1, KRTAP5-7, MRPS24, BCS1L, HSCB, ATP6V1C1, RANGAP1, ACTR1A, RPUSD4, USPL1, DHX16, ORC1,
TWNK, SCFD1, DHFR, LRPPRC, ZNG1B, NDUFA6, OR1E2, ACO2, WNK1, NPM1, PPP1R15B, POLR3E, UTP18, MRPL16, GET4, SLC25A26, PTPN23, RPL28, PRKRA, MPHOSPH10, CCDC86, TTC1, MRPS9, NR2C2AP, INTS8,
PPARGC1B, CYB5R4, RPSA, TUBB8, TICAM2, NOP53, MED9, RTEL1, NUBP2, NDUFB6, METTL1, CCT5, MRPS16, PPP2R3C, CDCA5, FXN, TRA2B, C1QBP, DDX11, HSPA8, MRPS12, INTS14, TEN1, CNOT9, BANP,
PSMB7, RUMY2, GJC1, NPAT, INTS7, KAT8, ISCA2, AFG2A, GFM1, THOC3, CHMP5, GJA3, PDCD6, VAC14, METTL3, NDUFB3, EEF1B2, LCE1C, KAT5, GEMIN4, PCM1, CWF19L2, RPN2, MAGOH, NOM1,
DPY19L2, PPP1R11, DDX18, DOLK, OGDH, HYPK, BRCA1, COX5A, RARS1, PLA2G10, GBF1, ATR, MRGBP, MED7, TUBGCP6, RPTOR, RPS7, ZNF253, PPME1, SSBP1, NAA35, BAP1, ZW10, RPL36AL, VARS2,
SLX9, ZNHIT3, RCC1L, SLC25A3, RHOQ, NIPBL, DICER1, MED6, GTF3C5, NBPF3, MRPL32, HOXD13, IFT70A, SEPSECS, DNAJC8, NDUFAF8, LENG8, NUBP1, MRPL14, MRPL13, RAC3, SLC25A10, TIMM44, H2BC4, MRPL28,
NOL8, MRPL9, PTPN11, 729574, TELO2, CDK6, HAPSTR1, STAT5A, PREB, PSTK, GPS1, VPS29, SURF6, HMGB1, NOS1AP, SNAPC4, ZNF676, RPL37A, COPE, YJU2B, SNF8, WDR70, EIF1, RNASEH2C, SUPT16H,
PNKP, NUP62, PPP1R7, BDP1, SPCS3, MTG2, RTRAF, COPS4, CENPX, CARS2, SPDL1, MRPS7, SKP2, UBA52, MRPL23, MYCN, MED19, PAICS, POU5F1B, NDUFS2, NDUFC2, GLE1, REXO2, MED28, KLHL11,
STX18, PDCD6IP, TGIF2-RAB5IF, TFDP1, TXNL4B, ZFR, UBE3D, COX19, OR5K2, CRIPTO, GALP, UTP23, GPI, RRP7A, NAA20, SERBP1, RAB7A, COX5B, TCOF1, TFAM, SFSWAP, CTR9, TFAP2B, NDUFB9, SKP1,
RBM48, RBAK-RBAKDN, TSEN54, GOLGA8K, POLE3, MYO1H, H2AC12, GTF2A1, TNNT2, NAPA, SRCAP, MRM2, SUMO2, CPNE7, TGFBR1, TTI2, HUS1, SPATA31A6, RRN3, ZNF468, LSM5, EIF2S2, BCAR1, MRPL17, CCT6A,
MCM3, STX12, NXT1, PNN, SDHAF2, UBR4, ESS2, HLA-C, NDUFA2, ZFC3H1, PPP4R2, PELO, RCL1, TLN1, DDX27, ZNF816-ZNF321P, RPL38, PET117, PPIL2, NPIPA1, YPEL5, ENO1, ATP5MF, TP53RK, GTF2E2,
TFIP11, EXOSC1, SPTLC1, KLC2, SCAF1, TBC1D3B, FNTA, CHMP1A, TEX10, BRCA2, SDC1, COA6, LINC03124, ATP5F1C, NSUN4, KNTC1, CCDC59, POLRMT, HECTD1, CCT8, ANAPC5, REV3L, NUCB1, ACTR10, SLC35B1,
KDM2A, MRPL34, EIF2B1, UQCRFS1, RPL41, PTPMT1, IGF2BP1, CFD, MSRB1, ORC3, RAD51C, CHMP7, THOC5, NUP107, KANSL2, CUL3, VPS52, NUDT4, HAMP, LTV1, GTF2F2, SRSF6, PAGR1, PPIH, ISG20L2,
DNAJC11, GNL3, MGAT1, PTBP1, ABCF1, YAE1, NDE1, RAC1, UFM1, KRAS, NUP155, RNF4, MRPL27, WDR48, NOC2L, PPY, MRPS5, POLG, MLST8, MRPS35, WDR33, NDUFAF7, NAA25, DDX5, SSBP3,
ELOA3BP, PARS2, UQCRB, HNRNPR, TFB2M, DNAJC13, MANF, MRPS10, NSMCE3, PPP1R2, WDR24, ZSCAN20, GOLGA6A, MYC, ZNG1E, DHX9, METTL17, SLC30A9, ZNF284, TEDC2, WDR83OS, C3orf38, IPO9, OR1D2, MRPS22,
GOLGA6L6, FARSA, NELFCD, ZNF407, SMC5, ALG1L1P, PAXIP1, UPF3A, MBTD1, LSM10, CTC1, MRPS18A, GOSR2, EEFSEC, CHGA, HNRNPM, GNAO1, MRPL50, NUCLEOLIN, WDR73, PDE12, URB2, VPS35, EIPR1, CENPC,
SMARCE1, PSMC4, PHAX, TFAP4, RBM42, AATF, ZNG1C, HYCC2, GATAD2A, E4F1, DPH1, CNN2, PTCD1, PSMF1, RPL17-C18orf32, ICE1, NDUFAF3, ETFB, ZFP69B, AGAP5, PIK3CA, AURKAIP1, COX6C, TMSB10, OR7A17,
SDHA, MDM4, FRG2, FZR1, GTF2H1, GATA3, STIL, SLC35B2, RNASEH2A, ACTR1B, SET, RPF1, CBLL1, TGS1, BTBD9, PRDM10, KANSL1, MRPS25, GTF3C1, PGCKA1, TOE1, TGIF2, EXOC8, GTF3C4, ANLN,
CAP1, H2AC20, UQCRQ, LRRC37A3, UNC50, RPS19BP1, STN1, H2BC15, THOC1, HDAC2, COXFA4, AGBL4, SMG7, NDUFB7, OXSM, FAM32A, GTF3C2, UBAP1, SLC7A8, NDUFB4, COG2, USP17L12, PC, PFN1, YEATS2,
NASP, DDX59, RHOA, DARS2, RNF14, PARN, PPM1D, RFC4, FASTKD5, MYADM, EXT2, GCN1, EXOC7, TAF1B, DDX20, SMNDC1, WTAP, CTBP2, EXOC4, DAP3, ELP4, USP8, ZWINT, FERMT2, PTMA,
NPB, EXOSC3, C17orf58, DCPS, PRKRIP1, UBR5, ARF4, SRP19, BUB1, ZMIZ1, TRPM7, ADRM1, TMX2, TMED8, CENPE, PSMD12, TMEM184A, ANKRD49, BHMT2, ASPSCR1, ARGLU1, H3C13, LSM12, MRPL54, SLC16A5,
LIN54, UBXN4, USH1G, NBEAL1, RPP38, UBE2O, GEMIN7, ASF1B, BNIP1, RPAP3, MRPL46, STARD7, MRPL24, UTP25, COPS9, EPN3, SRP9, CEP68, ZNF763, C19orf25, VPS45, NFKBIE, ABHD11, H2BC10, SOS1,
CCDC144A, NUDCD3, PPAT, TPRKB, DDX6, DRG1, MRPS18B, SKIC8, MTRNR2L8, GAR1, LAMTOR3, ZSWIM8, SKA3, MBD3, OR1J1, SLC9B1, VMP1, HAUS8, DCTN3, SNRNP48, MED29, IGF1R, ZNF593, OLFML3, NELFE,
TRMT10C, CBX1, CEP192, VPS16, SNRPA, POLR3D, ARPC4, H3-5, DSCR4, CCDC9, ZNF442, SEC16A, UQCRC1, NOL11, BRIP1, KRTAP10-9, MIOS, POGZ, NUP153, CREBBP, TRIM28, PSME1, RPIA, UQCC2, MRPS28,
DHFR2, NOLC1, CHTOP, COX15, PALM, OR4N2, ACD, BBLN, MIPEP, EMC4, FOXD4L6, RPS27, PDPK1, CCDC144NL, GSDMA, PRAMEF17, CDK4, SAP130, LAMTOR4, THAP11, TRNAU1AP, ZFP90, PTK2, FANCA, ZFP1,
PHF23, CCDC43, KNL1, OR7D4, PYM1, MRPS31, LCN10, SMAGP, NDUFA10, DNTTIP2, EDC4, TRUB2, PPRC1, PALB2, USP7, NFRKB, ATP10B, TSEN2, LAMTOR2, NDUFB2, HOXD11, HMGCR, EEF2KMT, ACHE, ORC4,
IPO5, AKIRIN2, MRM3, KMT2B, KCNA10, ARPC3, INTS10, EGLN2, VTI1A, UQCR10, RNF123, LAMTOR1, LPA, FANCF, NCKAP1, SGO1, PIAS1, ATP5MG, ARID3A, SPDYE2, TAF4, MRPL22, TMED10, SRPRA, CIT,
CCDC78, RPL7L1, INSM2, TEPSIN, DPM2, INTS15, GAB2, DBF4, NKAPD1, SIVA1, MRPL3, TUBA1C, TUBB3, CPOX, CENPS, PPA2, ANKRD36, C6orf15, ARRB1, C19orf67, H2AC4, UBQLN4, ZNF692, WDR26, KCMF1,
KRTAP9-4, EXOC1, TBCE, TNNT1, RPS21, WDR86, SDAD1, ZNF14, PSMD9, TSFM, NPIPA5, MED21, MCTP1, RBSN, ACLY, SULT1E1, USE1, RNF20, BTAF1, OR4F21, COX10, RRP9, OR7A10, ATG2A, WDR46,
OST4, EIF3L, NDUFA9, CYP4F11, MED10, CTAGE9, WBP1L, TSPYL1, TAF12, PPIA, RPS5, SEC63, TRMT6, SIGLEC14, SUCLA2, TSLIG1, ASB6, PLEKHG3, OR11H1, KRT10, KGD4, EED, CEP85, ERVW-1, MRPL48,
ABCB10, DCAF6, POLG2, MRPS34, DDX19A, MEX3A, MSI2, STRN, SARNP, SLAIN2, BORCS5, BRK1, OPA1, MZF1, GOLGA6D, CNOT1, TSEN34, H3-3B, ACOT12, GOLGA6L1, ACTL6A, LTB4R2, CYFIP1, MED20, OR2M3,
CAD, TRMT5, NDUFS3, H2BC3, PMVK, HSPE1-MOB4, TGFB1I1, PDE4DIP, PSMB1, HSD17B12, METTL23, OR6F1, INTS13, STRIP1, MRPL44, PLEKHN1, EPOP, SHOC2, CDIN1, FOXRED1, TMEM240, POLQ, PPP1R12A, OR8D1, CCDC159,
PPHLN1, OXA1L
